Set: LJP006 BT20 24H-PF-562271-10
Species: Homo sapiens
Database: Enrichr library LINCS L1000 Chem Pert
Set type: genes differentially expressed after treatment with a drug or compound
Resource: https://clue.io/

Up-regulated or higher (112):
COL11A1, TMEM14A, RAMP1, TUSC3, CCL20, VEGFA, CHI3L1, SERPINA1, STK38L, FMO2, SULF1, ATP2B1, HLA-DPB1, THBS4, ANOS1, CLEC4A, H1-2, ITGA4, APOC1, EGR1, MXRA5, COL1A2, ANKRD10, MAGEA6, TFF3,
ESR1, CTSB, ENPP2, ANK3, TPP1, SELENOP, CYP2C9, SERPING1, CXCL8, RRAGD, C1QA, CCN2, COXFA4L2, CYP2J2, SGCB, ORM1, HP, COL10A1, RGS1, NREP, HBEGF, CLEC7A, CST3, AGT, PDZD2,
MAGEA3, CD44, PLAUR, MXRA7, DST, HLA-DQA1, LRRC15, LAMP3, CCL4, DUSP2, ITGAV, LYZ, CCN1, ALB, PDGFC, FABP4, FAM8A1, TMEM14B, IGFBP3, UBE2E3, NDFIP1, BCL2A1, ALDH5A1, LMO4, FCER1G,
RBP4, SFRP4, SERPINF1, RGCC, THBS2, GUSBP3, TPM4, CPE, THY1, TIMP3, DMXL2, MMP9, ASNS, PEG3, SCD, COL5A2, IDS, TNNT1, COG5, CFB, DUSP22, TF, MDFIC, BCL6, PRR7,
IFRD2, ASPN, TYROBP, REEP5, NTS, SFRP1, GPNMB, TSPAN7, GAGE3, FRY, SPP1, CTBS

Down-regulated or lower (95):
ABL1, ADGRG2, AGTR1, AKR1B1, ASPM, ATMIN, AURKA, AUTS2, BASP1, CANT1, CBR3, CCNA2, CCNB2, CD24, CDC20, CDC25B, CENPA, CENPE, CLEC3B, CLTA, COTL1, CRK, CTBP2, DCLK1, DHRS2,
DNAJB1, EGFR, ERBB2, FGFR2, FHL2, FZD7, GATA3, GLDC, GLOD4, GNAQ, GPX2, H2AX, HOXB7, HOXC6, HSPA1A, HSPA8, HSPH1, IGF1R, IGFBP4, IGFBP5, IGFBP6, KAZN, KRT14, KRT17, KRT7,
LGALS3BP, LIMA1, LITAF, MAL, MELK, MKI67, MKNK2, MMP7, MRPS2, MYBL1, NDC80, NEK2, NOSIP, NPY1R, NR2F6, NUSAP1, NVL, OLFM4, OPN3, PCNA, PLK1, PLPP3, PRKCD, PUF60, RAE1,
RARRES1, RET, RNPS1, S100A6, S100A7, SLC16A3, SLC2A10, SMC4, TAB2, TCF7L1, TFAP2C, TIMM9, TMEM97, TOP2A, TRAPPC3, TSPYL5, TTF1, TUBB4B, UBE2C, VGLL1
